# BRD-K19166598_-666_HT29_6.0_h_10.0_um

Organism: Homo sapiens
Source: Harmonizome dataset LINCS L1000 CMAP Signatures of Differentially Expressed Genes for Small Molecules
Set type: small molecule perturbation
Association: gene-small molecule associations by differential expression of gene following small molecule perturbation
Measurement: gene expression by L1000 assay

Increased expression (39):
1060P11.3, AARS1, AGTR1, ASNS, CCNG2, CDKN1A, CEACAM5, CST3, CYP51A1, DDIT3, DDIT4, DHCR24, DNAJB9, EIF2AK3, FOXO3, GARS1, GDF15, HMGCS1, HSPA6, IER3, INSIG1, LDLR, LGALS2, LPIN1, LSR,
NSDHL, PHLDA1, PHLDA2, PPP1R15A, RHOB, SCD, SHMT2, SLC7A11, TRIB3, TSC22D3, TUBB2A, VEGFA, XBP1, YARS1

Decreased expression (9):
- C3 (complement C3)
- VDAC3 (voltage dependent anion channel 3)
- COL3A1 (collagen type III alpha 1 chain)
- GJA1 (gap junction protein alpha 1)
- GNAS (GNAS complex locus)
- POSTN (periostin)
- FABP7 (fatty acid binding protein 7)
- ZIC1 (Zic family zinc finger 1)
- RELN (reelin)
